# CPC004 HA1E 6H-paclitaxel-10.0

Organism: Homo sapiens
Source: Enrichr library LINCS L1000 Chem Pert
Set type: genes differentially expressed after treatment with a drug or compound
Resource: https://clue.io/

Up-regulated or higher (39):
AK2 ALMS1 AP1S1 APOC1 ARPC2 ATP2C1 CD55 COX7A2 COX7B CRYGB CXCL9 CYP1A2 DNAH3 GNA15 HTR3A IGHM IL6ST IQCH ISYNA1 ITGA8 ITGB5 KCNJ12 NPAS2 NQO2 PLEKHH3
POLR1HASP PPID PPM1H PTPN13 RETREG2 SLC35A1 TAF6 TCP11L1 TSPAN6 ZNF839 ZNF93 ZNHIT1 ZNRF4 ZRSR2

Down-regulated or lower (49):
- ZNF10 (zinc finger protein 10)
- GAPDH (glyceraldehyde-3-phosphate dehydrogenase)
- ABCB6 (ATP binding cassette subfamily B member 6 (LAN blood group))
- EIF4E2 (eukaryotic translation initiation factor 4E family member 2)
- DHRS7 (dehydrogenase/reductase 7)
- DENND3 (DENN domain containing 3)
- CTTN (cortactin)
- XBP1 (X-box binding protein 1)
- EIF4A1 (eukaryotic translation initiation factor 4A1)
- ANXA11 (annexin A11)
- GPD2 (glycerol-3-phosphate dehydrogenase 2)
- DLEC1 (DLEC1 cilia and flagella associated protein)
- CCR9 (C-C motif chemokine receptor 9)
- AKR1C3 (aldo-keto reductase family 1 member C3)
- ETF1 (eukaryotic translation termination factor 1)
- C11orf71 (chromosome 11 open reading frame 71)
- ATXN10 (ataxin 10)
- CCNH (cyclin H)
- COPS8 (COP9 signalosome subunit 8)
- WDR83OS (WD repeat domain 83 opposite strand)
- TNFRSF21 (TNF receptor superfamily member 21)
- HOMER2 (homer scaffold protein 2)
- FAM149B1 (family with sequence similarity 149 member B1)
- CEP135 (centrosomal protein 135)
- HLA-DMA (major histocompatibility complex, class II, DM alpha)
- CDC40 (cell division cycle 40)
- ALDH3B1 (aldehyde dehydrogenase 3 family member B1)
- BRD3OS (BRD3 opposite strand)
- BAZ2A (bromodomain adjacent to zinc finger domain 2A)
- PRCP (prolylcarboxypeptidase)
- HINT1 (histidine triad nucleotide binding protein 1)
- CARMIL1 (capping protein regulator and myosin 1 linker 1)
- NALF2 (NALCN channel auxiliary factor 2)
- CACNG4 (calcium voltage-gated channel auxiliary subunit gamma 4)
- ARHGAP25 (Rho GTPase activating protein 25)
- ARID5B (AT-rich interaction domain 5B)
- DR1 (down-regulator of transcription 1)
- BCR (BCR activator of RhoGEF and GTPase)
- BCLAF1 (BCL2 associated transcription factor 1)
- CIB2 (calcium and integrin binding family member 2)
- SH3BP5 (SH3 domain binding protein 5)
- ACSBG1 (acyl-CoA synthetase bubblegum family member 1)
- ARL4C (ARF like GTPase 4C)
- CACNG5 (calcium voltage-gated channel auxiliary subunit gamma 5)
- SMNDC1 (survival motor neuron domain containing 1)
- ZNF451 (zinc finger protein 451)
- CCDC59 (coiled-coil domain containing 59)
- CEP85 (centrosomal protein 85)
- LINC01565 (long independently transcribed non-coding RNA 1565)
